LRRC45
Homo sapiens, Harmonizome dataset CM4AI KOLF21J CRISPRi Gene Perturbation Atlas

leucine rich repeat containing 45.  (NCBI Entrez Gene Database, 201255)

Set type: gene perturbation
Association: gene-gene perturbation associations by differential expression of gene A following perturbation of gene B
Measurement: gene expression by RNA-seq

Increased expression (190):
RNASE6, SIGLEC9, FAM86B2, SFXN3, SLC39A5, RFPL3, TRPV5, GUCY2D, TDRD6, GJB4, DPEP2, XAF1, IGFL4, PGAM4, TRIM15, FGL2, PRSS41, SCOC, SSTR1, GMFG, OR1L8, LGALS4, KISS1R, OR5AN1, MYL4,
RXRG, FAM9C, DDX53, RNASE9, TRPC5OS, CRYGA, MS4A15, TMEM217, KCNE1, CRH, SPDYE11, OC90, DLL4, TMEM121, PI16, FAM180A, TREM2, ADGRG7, FRG2C, SMLR1, CYLC2, ASB5, RDH8, LY6H, COX8C,
AANAT, ZAR1, CFAP276, UBE2L5, MEIOSIN, CCDC187, HJV, CCN5, TMEM275, PHF24, NPIPB8, PTH, MS4A6E, COL19A1, SIX2, SIX6, HLX, UPK3A, NYAP2, UCN, HBA2, CYP26C1, NPFF, CFAP45, TACSTD2,
OR8D4, CHRD, ACTL8, OR2A25, KLF17, CIMAP1A, ITGAD, ODF1, CPA2, CD53, KCNF1, GOLGA6A, SEBOX, NANOGNB, AQP6, GSTT2B, SV2C, DKK4, SLC13A2, SHOX2, RSAD2, AKR1B15, CCL15, DRD5, CHIT1,
CTXN3, MZB1, SERPINB2, LGALS12, CHST2, OR13G1, ALDH3A1, DCT, FLRT3, SH2D1A, IBSP, SOSTDC1, OTOP2, NTN5, SPHKAP, PIP, TF, EBF3, NGB, TMIGD2, MS4A12, SLITRK1, CARD9, TMEM88, RNF223,
OXER1, OTX1, GPR17, AHSG, PITX3, CIB3, ANGPTL6, TGM4, CIDEA, PIK3C2G, BPIFC, CACNG3, SSH1, KBTBD2, TAFA2, CTTNBP2, C4orf33, XYLT1, URB2, CECR2, PSME3IP1, LOC124906010, RIOX1, PRKD1, NMNAT3,
RAB39A, KIRREL1, GPR108, SRD5A1, ALDH1A2, ZNF654, ABCF1, RUBCN, AHRR, GNA15, HMGN5, MRPS2, ZNF595, GNG2, JAML, VPS13A, ABCG1, TTLL11, FBXO43, PLEKHA8, ARAP1, HDGFL3, SOX13, RBP5, CEP192,
FXYD1, MKRN1, GTF2I, TULP4, BSN, MAN1B1, GEMIN8, SNX25, VPS16, CYP2U1, DALRD3, R3HCC1L, NAA20, SPATA45, TUBGCP5

Decreased expression (110):
TPM3, NANOGP8, CHRNG, CHRNB1, CFAP57, THG1L, AZU1, GUCY2F, TMEM191C, RPS11, MMP28, LBX2, FOXJ1, PTGS1, TMC2, KLLN, FAM161B, CD34, GGN, TRAF3IP3, H4C12, PRSS36, NDUFA3, C20orf204, PLPP4,
EEF1AKMT3, HTD2, ADAMTSL4-AS2, CALCA, FPR3, ARHGDIG, SLC46A2, PAX3, FLI1, ALPK2, SPDYE2B, C17orf107, ANKRD53, ZC3H12D, KLF5, CYP2A6, ARR3, AQP4, HCLS1, LRRN4, GSDMA, PRSS50, NCKAP5L, PPAN, SAPCD1,
STK11, DNAJC14, TDRD12, SYNJ1, EEIG1, C16orf86, CENPH, EXOSC5, AMPD3, DPM1, WRAP73, KCNK17, ZSWIM4, H4C3, RENBP, ALKBH4, COL27A1, UBR2, CNST, GLMP, GOLGA6L10, GPR18, SORBS3, ZBTB5, FHL3,
CCDC175, SRRM1, DCAF5, PCDHB5, SIPA1, NUDT15, PFDN5, RSRC1, SLC26A7, RIC1, NAT1, DDX31, CCDC32, CDC37L1, MED31, CLUH, STT3A, PIWIL2, IQGAP1, PCNX4, RTL4, DNAAF3, INSYN1, RGPD1, RHBG,
TRMT61B, BAG3, SLC4A1AP, MED12, EMILIN2, MMAA, SENP5, SLC10A7, GLB1L2, CHRAC1
